Gene set: GPR39 knockdown 96h A549
Species: Homo sapiens
Database: Enrichr library L1000 Kinase and GPCR Perturbations
Set type: genes differentially expressed after knockdown, knockout, mutation or overexpression of the named gene
Resource: https://clue.io/

Up-regulated or higher (300):
MAGEC3, SPINT3, CERK, PSG11, CLCN4, THPO, ASMTL, MSH3, FAM182A, CHRNE, CRYBB1, PLN, ATP8B3, SNX27, PEX5L, ANO3, DGCR6L, MLXIP, MOGAT2, HP, GAS8-AS1, NR2E1, APBB3, SLC18A3, GPR25,
MAP3K20, TBX5, SSTR5, MGC2889, SLITRK2, ANXA11, IL33R, EHD2, CACTIN, USP27X, KRTAP5-8, CFHR5, RAB36, NOTCH3, AVPR1A, RPE65, TAF9B, PDZD7, MDM2, TEX28, CCDC87, CDO1, TAAR5, FAM66D, ACOT11,
MYO3A, RDH8, ODF1, HBE1, TMEM143, OSBPL7, GAGE1, PSG3, DCAF13, MFAP1, KIAA1654, ST20, TEC, POU3F2, GGTLC2, CRYBA4, SPAG8, ATP5MG, WARS1, NYX, PGLYRP4, SLC34A1, HOXA2, SPAM1, RAB30,
KHDC4, BPNT1, MEP1B, TMCO6, ASCL3, CACNB4, SHC3, ACKR4, IL21, PSG7, SCUBE3, GALR2, ZNF287, FAM182B, PRKG1, KCNQ3, STXBP5L, EMSY, DNAH9, BMP10, IFNA4, MOCS3, CCNJL, IFT54, CNNM1,
FLJ42627, UPK2, KCNV1, ZNF778, CEP162, GPR22, ADAMTS6, HCN4, RPS6KA6, BTNL2, RDX, MMP27, PLXNB1, TAS2R10, ZCWPW1, CCHCR1, WDR19, ITGA9, LOC220077, ZNF280B, RAPGEF1, CDC37, FGF22, ITM2C, SLC39A9,
MUC4, KIR3DL1, SAMHD1, GLE1, ULBP1, TMEM8B, NADK, KIR2DL4, GRAMD1C, C8ORF60, MAMLD1, MICOS10P1, IRAK3, ANKRD36BP2, OR7C1, ZNF141, SATB1, NEK1, CCR8, DUX4L8, TREM1, ESRRA, USP39, GABRB1, SLIT1,
DNAAF1, INSL5, PMCH, LOC92249, PCDHA2, CLUL1, CRYBA2, HHLA1, ADAM3A, RFX1, C14ORF56, GPR161, KIR2DL5A, ZNF493, DNAI1, CAMK1G, TRPA1, MAP7D3, KRTAP2-4, KLHL35, NEUROD4, TAS2R14, OR2H1, TUBB7P, SSX7,
TNRC6B, RAB2A, EPOR, FAM135A, LOC389906, TSEN2, CCZ1, FAABTP, DNAH7, FOXN3-AS2, TAS2R3, PRX, IFNA21, ADGRB2, CFAP46, EPCIP, ADAM18, OR1E1, PREX2, KHDRBS2, NCR2, KCNA1, YWHAH-AS1, LOC100287387, RALGAPA1,
CFAP70, SYNPO, SNCAIP, GABPB1-IT1, TCIRG1, TM4SF5, NEDD4L, FGF8, ZNF749, LRRC36, PFKL, MAPK14, NDOR1, KIAA0408, SLC30A4, NCR1, KCNA4, INPP4A, EFNA2, EGR3, ALX4, HYDIN, LRRN2, MED12, DDX51,
BAALC, FEZF2, NDUFA6, NOP14-AS1, KIR3DX1, HR44, DRC4, TMSB15A, KDM4D, PAX4, OR2B2, GLRA3, GPRIN2, ZBED1, PHIP, MORC2, GCNT4, LOC100272228, CERNA1, GML, RGS7, CNOT2, H2BC11, HOXD9, CCDC28B,
PTGS2, ARHGAP1, CKB, LOC100093698, DKFZP547G183, KIR3DL3, GAD2, IFNA7, ADAM5, GMEB2, UBE2Q1, ARSD, ADRA2C, SLC19A4P, N4BP3, IL12RB1, DYNC1LI2, GPALPP1, USP29, CACNG5, ZKSCAN8, DKFZP434C153, CHAT, MUC6, MAPK8,
KIF25-AS1, OR7E19P, ESRRB, ELL2, GPR50, TAF13, PSG2, FETUB, GCM1, TTLL5, TCF20, PCDHGA11, CALU, DOCK6, AP3M2, CEP41, KLF17P1, MTNR1A, NR2F6, GAA, OR2J3, LRRC37BP1, SGCD, ATG3, CCNK

Down-regulated or lower (300):
ABCB9, ABCC2, ABHD11, ADRB2, AGMAT, ALDH1A2, ALDOC, ALKBH4, ALOXE3, AMELY, ANAPC13, ANGEL2, ANKS1B, APBB1, APBB2, APEX1, ARID4B, ARMC6, ATP2C2, ATP8B2, ATXN7L1, B3GAT3, B3GNT4, B4GALT4, BCAS3,
BORCS6, C14orf93, C1QBP, C6orf47, CACNG1, CALML4, CASKIN2, CASQ2, CBLB, CCDC9, CCT5, CD24, CDKN2B, CDKN2D, CHRD, CHUK, CMKLR1, COA1, COL4A4, COMMD8, COQ10B, COQ6, COX11, CPA2, CPNE7,
CREB3, CRK, CSNK1D, CSRP3, CT55, CTDP1, CTTN, CUL4B, DAG1, DARS2, DBNDD1, DDB2, DDO, DGKE, DNAJC16, DNM1L, DNMT1, DOK4, DPF3, DPYSL4, DVL2, EIF2B1, EIF4G2, EIF5, ELOA,
ELP1, EMC1, EML3, ENDOU, ENTPD2, EPRS1, FAM110D, FANCC, FCHSD2, FGF17, FLT3LG, FOLR2, FOXD2, FOXRED2, GCC1, GDNF, GGCX, GLCE, GLRX3, GOLGA2P5, GPATCH3, GPN2, GRB10, GSPT1, GTF2H4,
GUCY2D, H3-4, HFE, HIF1AN, HIVEP3, HLA-DMA, HMGN2, HOXC10, HRC, HSD17B14, IGH, IL19, IL33, IL7, INPP5B, INTS6, IQSEC1, ITGA10, JMJD1C, KCNA3, KCNC2, KCTD2, KIFBP, KLF8, KLHDC2,
KLHDC4, KLHL27, KRI1, LDLR, LHB, LHX5, LILRB1, LOC730227, LSM5, MADCAM1, MAP2K1, MAP3K6, MAP4K4, MAP6D1, MBD3, MCAT, MDH1, MED21, MINAR1, MLX, MTERF1, MTF1, MTPAP, MVB12B, MYCBP2,
MYF6, MYNN, N4BP1, NAA60, NFATC2IP, NIPA2, NOD2, NPAS1, NPHS1, NRP2, NUDC, OAT, OGG1, OR10C1, ORMDL2, P2RY2, PACSIN2, PATJ, PCBP2, PDCD6IP, PECR, PEX13, PFN1, PHB2, PIN1P1,
PIP5K1B, PKM, PLA2G3, PLEKHH3, PLGRKT, PLSCR1, PLXNC1, PODXL2, POLR2C, PPP2R5B, PRDX1, PRKAG1, PSMB6, PTDSS1, PTEN, RAB3D, RAB4B, RAI14, RASSF1, RBBP5, RBM4B, RCE1, RECQL4, RERE, RIT1,
RNF126P1, ROM1, RPAP3, RPL12, RPL13P5, RPL22, RPL23, RPL26, RPL30, RPL4, RPL7A, RPLP0, RPLP1, RPS10, RPS13, RPS24, RPS29, RPS4X, RRM2, RRP7A, RXYLT1, S100G, SBNO1, SCCPDH, SCGB1D2,
SCLY, SCNN1G, SEPHS2, SHISAL1, SIRT1, SLC25A6, SLC44A4, SLC49A3, SLC50A1, SLC5A5, SLCO1A2, SMARCD1, SMG6, SMNDC1, SMURF1, SOCS1, SP110, SPAST, STOML2, STRA13, STRADA, SUMO2, SUMO4, SURF2, SVIL,
TACC1, TADA3, TBL1XR1, TBXAS1, TEKT2, TESC, THADA, THOP1, THUMPD2, TIMM10, TK1, TMEM106C, TMEM121, TMEM160, TMEM243, TMEM38B, TMEM70, TNNC1, TONSL, TOP3B, TPT1, TRAPPC3, TRBC2, TRIM14, TRIM3,
TSPYL2, TUBGCP5, TXNRD1, TYMS, UBE2D1, UBOX5, UBXN6, UQCRC1, USP15, UTP20, VPS33B, VSIG10, WNT16, XPNPEP1, YBX3, YKT6, YWHAZ, ZBTB32, ZC4H2, ZFYVE21, ZNF107, ZNF3, ZNF410, ZNF629, ZWINT
